# CRCGN015_MCF10A_48H:H24

Organism: Homo sapiens
Source: Harmonizome dataset Carcinogenome Chemical Perturbation Carcinogenicity Signatures
Set type: small molecule perturbation
Association: gene-small molecule perturbation associations by differential expression of gene following small molecule perturbation
Measurement: gene expression by L1000 assay

CH-223191 11.21 um perturbation at 48 h in MCF10A (Carcinogenome)

Increased expression (641):
CXCL2, RBM15B, BMP4, AARS1, PCK2, BTK, IPO13, NIT1, CXCL3, RTL8A, TRIB3, TNFRSF17, ZNF232, ADRM1, JCHAIN, ELAC2, LPAR6, CLIC2, C4BPA, TENT4A, SELENBP1, PMM2, PLA2G7, HBA1, CYP2A7,
ASNS, ASPN, MAPKAPK5, TNFRSF6B, SIGLEC9, SNAP29, TRIB1, MMP2, SOCS2, ADAMDEC1, ATF3, RAB33A, GTPBP2, CHAC1, MAP3K7CL, MOSPD1, ARRB2, KRT19, CCL7, CBFA2T3, ARID3A, TESK1, SLC27A3, TIMP2, SLCO4A1,
MMP13, ZC3H12A, PRICKLE3, ADGRF5, RGS5, ZFHX3, DEDD, ITGA8, MIER2, CHST15, SARS1, EDEM1, KLF13, TRIM13, FUT1, CCRL2, CPSF7, ISYNA1, DCHS1, DCSTAMP, SLC15A3, TMC7, SGF29, DNMT3A, FXYD6-FXYD2,
CAV1, TMEM39B, ADAM9, CCDC86, C8B, OTUB1, DHX16, RTL8C, SDC4, FGFR2, JCAD, AGPAT4, COL8A2, SPI1, PDE4A, LDOC1, ACTN3, IL10, CYP2A6, TJAP1, MMP15, WIF1, PLA2G4A, NXPH4, LOC102724560,
IDO1, GATA2, NRBP1, CYP26A1, DENND1B, ARL2BP, ABCD1, GARS1, NUAK1, MED22, CA4, SMARCD1, ELF5, ZNF34, ARID3B, JUN, TAC3, PLD3, CDC42EP1, RMDN3, RARG, HTATSF1, GDI1, RASGRP3, SEMG1,
LARP6, CYTIP, AMPD1, AOC3, RMC1, DAGLA, F13B, TNFSF15, CALCOCO1, NYNRIN, ADH1A, KCNE2, MAPK12, IL6, CASP5, ANAPC2, LGALS9C, MARK2, CX3CL1, FABP6, VAMP7, RAPGEF5, CRIPTO3, PLXNB2, PI4KA,
SRSF4, EEF1A2, TM6SF1, PTPN4, EPHX1, TRPC6, CRABP1, MS4A12, STIP1, IL5, PAF1, LIN37, PPP2R3B, RAB43, HABP2, WDR7, CCL11, CPLX3, DOCK4, IQSEC2, CERK, BUB1B, ANO2, LRRC32, SERPIND1,
MAPK7, TAS2R16, SEC14L5, PTGS2, TIE1, MMP10, CNGA1, KDR, MYH4, H2BC21, INHBE, ARHGAP22, UCP1, THBS3, ACVR2B, ARHGAP8, DNAJC4, TEAD3, PMAIP1, EFS, INSL5, MS4A2, ITGA1, PTPRK, POU6F2,
HIRA, KLHDC3, CDH9, GCNT4, SLC6A16, IL25, MYBBP1A, PLEKHF1, DTX4, SLC22A1, MYH1, NXN, FANCE, CD72, IFNA1, PON3, PTK7, THPO, ZNF75D, VEGFB, TGFB1I1, ABCF1, BTBD2, KERA, PSORS1C1,
CAMK1D, HAO1, MAP4K2, HSF1, CEACAM7, ZFPM2, INSIG2, CD101, ASGR1, OMD, CPED1, PDGFRB, SYNDIG1, ZNF154, TLR4, CRABP2, TMEM265, DNAH17, CASQ1, TCF7L1, OR2B2, OPN1MW3, SBDS, XDH, GPR15,
ITIH3, ORM1, ZNF250, ITIH1, H2BC17, PRR15L, ZNG1A, FILIP1L, VEGFA, EPB42, TAF2, CCL20, IL10RA, PPP1R14D, VPS37C, CHN1, CRIM1, IGF2BP3, IGF2, PPOX, COLEC10, ARMCX4, MORC3, PRDM14, RENBP,
KCTD14, HTR3B, SLAMF8, NCKIPSD, GRIK4, GABRA3, MECP2, MEST, ELAVL4, TULP2, PRKRA, KLF11, MZB1, LYPLA1-TCEA1, NUPR1, WDR46, CARTPT, GNG13, FLT1, TAS2R9, ART4, CST5, PPP1R13B, CPB1, RARRES2,
EMILIN2, SLC2A2, SLAMF7, NHERF2, CHST4, ARL4C, HIC2, HYOU1, CA2, TNS3, ACVRL1, CHRM5, SLC7A10, METTL22, TUBAL3, ALAS1, KCNMA1, MRPL37, IFNW1, CLEC10A, RPS6KA2, ZNF141, CLDN3, BYSL, MAG,
CDKN1C, ST18, MYO3A, PTPRB, RGS16, RCBTB2, PLVAP, KCNG1, CD200R1, SEMA3G, AICDA, AZGP1, AHDC1, ZNF423, CDC34, GABRD, SAGE1, POGK, SGCA, DFFA, MOGS, ZNF85, RNF128, PALM, EDC3,
CLDN14, OLFML1, SLC52A1, TES, NPVF, E4F1, CADM1, CCL24, FCRLB, UCP2, VBP1, BLK, PID1, MOG, CDK3, DOK3, DNAJC17, PRSS16, SSX1, PDE2A, UGP2, SEMA3E, PDE6H, ZNF74, OTC,
RBPJ, UBE2G1, GAGE8, CASP3, TNNT1, LILRB5, PPP1R16B, EPHA3, SERPING1, RHBDL1, RIN2, SOX18, CALCRL, APOB, LEP, FGFR4, SLC2A1, RGCC, CSF2, RIPPLY3, SLC4A2, LMOD1, ADAT1, MILR1, USP27X,
NOX1, ROGDI, KCTD13, PLCXD1, HSD17B6, EGFL6, TCIRG1, SLC38A4, FPR3, KMO, APOBR, PRND, CD74, SOX5, TGIF2, EFR3B, TFRC, SYNPO2, CACNA1C, GEMIN8, COL4A6, FEZF2, PDE1B, C1QL1, MSR1,
CLK3, DEFA5, CCDC177, SSTR2, DCAF15, PLA2G2F, JADE3, C8G, LPA, CD40, MAGEC3, EXOC6B, MTMR10, FFAR1, STX4, CSF2RB, SLC34A2, AMIGO2, DNASE2, TRDN, TMPRSS6, RNF31, TBC1D15, EVI2A, PCDH17,
HNRNPC, MGRN1, ZFP36, PPARGC1B, ADAM2, GRIN2A, YIPF3, LUM, CFHR2, SERPINA7, NIPSNAP3B, SLC26A3, NGLY1, CD86, GPN2, PEX14, GUCA2A, UNC5C, H2AP, IL13, COL9A1, CAMSAP2, CCDC102B, FETUB, GNA15,
KAT2B, SCN4A, OR10H3, KIF13A, LRRC2, BARX1, SPSB3, AVPR1A, DLX5, SEMG2, GNL1, ARSA, KRT12, SHOX, ULK1, SLC10A3, MON1B, LIMD2, CRMP1, SPIN2A, PLEKHM1, PIGR, STMN3, NFKBIL1, SMG9,
ANGPTL3, ZNF195, CHIT1, ICAM5, KRTAP9-9, ZNF668, DIP2C, BIRC3, DHRS9, PIBF1, AMOT, PEA15, PIK3CA, NOTCH4, OR1E1, ZDHHC4, ZNF500, PTGIR, HSFX2, CHST1, STON1, RFX3, FICD, TRIM49D2, TMEM156,
SAMSN1, TMEM184B, FBXL12, TNIP3, ADH1B, PLN, EFCC1, COL4A4, HSPB3, TANC2, FBXL6, PPP1R12B, ZNF235, NEUROG2, ECH1, GPRC5D, GNGT1, OGN, PBOV1, GUCA2B, HAPLN1, HOXB8, SCARF1, PURG, SEMA3D,
MEF2B, ZC3H3, VNN1, ALAS2, ZNF669, GPR137, TACR2, MAGEB1, FABP4, LRRC41, CYP3A7-CYP3A51P, AMHR2, TOP6BL, CRKL, NR5A2, G6PC1, SEMA3C, LCOR, MAPK11, SLC18A1, RAD21L1, APLP1, KANK3, IGSF6, TTPA,
FAAP20, CUL7, AHSP, APOH, BEND5, IL3, POLM, FUT9, GHSR, IQSEC3, AANAT, ELOA2, GPKOW, ZNF345, RAB35, CPB2, SEMA4A, ANKRD46, ZNF674, IFNA5, MAP3K20, PTPRC, ALG11, ITIH4, SLC24A3,
OR2B6, SERPINA1, OR2F1, SPO11, KLF3, CRYBA4, CLDN5, FST, MYOZ1, VAC14, KIAA0408, LATS1, SOX2, METTL25B, GCHFR, PF4V1, PDE6C, PLEKHO1, FMO3, OR2C1, MMP14, NSUN7, IRF9, ZNF682, RAVER2,
MYL2, CHD6, EFNA2, SPINT1, ZNF222, HHLA2, CISH, CYB5R2, SYN3, CCL15, NCF4, CDIP1, RND1, ACKR3, FCN3, BCL7A

Decreased expression (319):
COG2, MSMO1, PLK2, DMAC2L, MELK, FASTKD5, HMGCS1, RPL36, NDUFA3, NDUFB1, LRPAP1, TM7SF3, CHL1, KRT10, AMACR, ATP5PD, PCNA, FKBP3, KIF14, SLC22A5, TMEM168, CALM1, PTCD3, ATP5MF, EDF1,
CDC25B, SEMA4D, SPA17, SHOC2, B2M, PPP2R3C, VPS4B, RAB5IF, PSMG1, LDHD, TYR, COMMD1, MRPL33, GLOD4, PALS1, QDPR, TMA7, NIT2, SNRPG, ASAH1, DBR1, MIA, RUVBL2, ASCC3, RNASE7,
RDH11, COQ3, RPS12, TBP, RPS5, COX5A, KRT14, NUP133, TM9SF3, ALX1, RPL30, LANCL2, RPL13A, ATP6V0E1, SDHB, TEX264, TSPAN3, RXYLT1, LSM4, XPNPEP1, UBB, MGST2, EEF1A1, ATP1B3, POLR2B,
NHP2, CASP7, ZNF672, TPST1, SRSF2, MRPS33, UGCG, ALDH1A3, CSTF3, ATP5MJ, RPS4X, TMEM260, MRPL3, SNRPF, UBL5, PPIC, GTPBP8, DECR1, NUBPL, RPS26, SLC41A3, COX6B1, RPS3A, CHCHD7, SRPRB,
MRPS16, FBXL4, STUB1, ISOC1, TYRP1, ACTG1, ECHS1, NPY, TCTN3, OGDHL, RPS10, REEP4, BBS4, KRR1, RPL39, MRPS7, POP5, IGFBP7, HNRNPF, DYNLL1, ZBTB24, TSPYL1, CDK4, APPL1, BLCAP,
CTR9, MKRN2, NDUFA8, TUBB4B, ALDH9A1, RPS13, RPS23, TCTN2, CDK7, PIK3R4, RPL9, SPCS1, SACS, TDRD7, UBE2A, RPL23A, ATP1A4, B4GAT1, MLANA, RPL12, SLIRP, SSBP1, MOCS2, PDCD4, SLC35D2,
CHPT1, PRPF4, RPS27, SNX6, LY6D, RPL35, SNX24, RPL41, MRPL23, RPL7, TMED1, NDUFS6, USP48, RPS29, NDUFB6, SERPINB6, MGAT4A, CAB39, SYNJ2BP, CCDC85C, RPL26L1, ARHGAP19, CRIPT, TMEM9B, GTF2H5,
HEBP1, RPS11, BTN3A2, PEBP1, DYNLRB1, RPL36AL, RPS18, NME2, RPL27, PLEKHA4, APPL2, MAPK13, PTGES, PPCS, PRPF39, RPS8, DENND10, MAGT1, PRELID3B, MYC, ECI2, RPL17-C18orf32, STAT3, RPL4, SLC16A4,
RPS19, SMARCD2, AFG3L2, ARPC1A, CCDC6, MLF1, PTER, PMPCA, SUMF2, ATP5F1A, YTHDF2, NCOA4, PHF2, GRPEL1, RPL27A, HNRNPK, PLP1, CCNA2, RPS25, SLC39A6, MRPL12, MAN2B2, RPL32, RSAD1, UROS,
CDK2, RPLP0, MYCBP, RPL19, GET1, HEXIM1, INPP5F, FAM216A, ACP6, DHRS4, ERP29, ACOX3, SNX17, NDUFA13, TEFM, SPRR2B, PPIA, RPN2, RAP1GDS1, STOM, ZDHHC6, SKP1, CEBPZ, SLC25A46, WDR11,
PAQR3, LCMT2, YWHAB, PSMD10, ATP13A1, ASH2L, RTRAF, IER3, UQCR10, SCAND1, ARL6IP4, NIP7, TPT1, AGTPBP1, IP6K2, IMPA2, BBIP1, MTG1, TSFM, DCTN3, NDUFB3, DCLRE1A, ENTPD6, SLC35H1, CEMIP2,
RPS27L, SFXN1, PLIN3, FOXO4, CAP1, SLC25A3, GADD45GIP1, CPVL, NOLC1, SSNA1, B4GALT4, CD164, PGAM4, BAG1, RAB27A, ERMP1, KPTN, INTS13, TMEM267, SERPINB3, PHKB, POTEF, CENPN, LYRM4, SLURP1,
COX7A2, RBM14-RBM4, SLC27A5, UQCRQ, SRSF3, TBC1D4, STX17, POLR2F, ARL6IP1, UBE2NL, DDX5, RPS15A, IDI1, RPS27A, DENR, PEX10, KIF20A, CLTA, EEIG1
